# Selenium Associated Pro-Longevity Mechanisms GSE129138 1

Organism: Mus musculus
Source: Enrichr library RNAseq Automatic GEO Signatures Mouse
Set type: genes differentially expressed between conditions of a GEO RNA-seq study

Up-regulated or higher (250):
Ifitm3, Cmah, Cyb5r3, F10, Hadha, Hadh, Echs1, Selenbp1, Adk, Pcyt2, Mmut, Sepsecs, H2-Q10, Serpinf1, Slc25a1, Slc27a2, Serpind1, Echdc2, Nadk2, Gstz1, Aldh2, Slc25a10, C8g, Rps27l, Etfdh,
Ifnar2, Larp1b, Mst1, Adh5, Nat8f1, Scarb1, Haao, Deptor, Acsl1, Acox1, C1ra, Xylb, Slc25a20, Rab8a, Fah, Lap3, Gstp1, Slco2b1, Alad, C2cd2, Prdx6, Phyh, Sec14l2, Cryz, Gng5,
Lman1, H2-T23, Zdhhc6, Aldh1a1, Zdhhc9, Nipsnap1, Acads, Igfbp4, Grhpr, Stard10, Acadvl, C4b, Vwa8, Bphl, Pttg1ip, Cyp4f14, Ctsh, Cfh, Fggy, Acaa2, Itih2, Hnrnpf, Gjb1, Akr7a5, Aco1,
Apoe, Nme2, Apoc4, Prdx1, Tmem205, Galm, Shmt2, Furin, Ppib, Etfb, Lactb2, Anpep, Man1a, Decr1, Mbl2, Sord, Tmem243, Grpel1, Cp, Ugt3a2, Apof, Ldhd, P4hb, Rer1, Ccs,
Acad11, Tspan31, Acsf2, MARC2, Lman2, Rpl36al, Adi1, Rps18, Pemt, Txn1, Hpn, Aldh8a1, Eif4g1, Cfhr3, Cluh, Gcdh, Urod, Pabpc1, Psme4, Tmem38b, Apoc1, Atp11c, Btd, Bckdha, Ftl1,
Gclm, Ceacam1, Mia2, Lamp2, Gbe1, H2-K1, Mims2, Asgr1, Ghr, Cyp4v3, Serp1, Tmprss6, Hibadh, Apoh, Slc6a13, Ganab, Pcx, Cpt2, Oat, Suclg2, Pnpo, Dsg2, Eef1a1, Abcd3, Surf4,
Gjb2, Qprt, Cat, Slc31a1, Esd, Vtn, Ddt, Scp2, Aldh6a1, Sppl2a, Ctsl, Abcb6, 1600014C10Rik, Cdo1, Mtfr1, Glyctk, Sephs2, Cpox, Dcaf11, Upb1, Rbp4, Rnh1, Reep6, Rplp0, Aifm1,
Tmem97, Hagh, C4bp, Lcat, Fech, Aldh4a1, Hebp1, Idh1, Fcgrt, Pafah2, Msra, Dhdh, Ech1, Hspd1, Entpd5, Pm20d1, Proz, Aldh16a1, Mthfd1, Rps2, Aldob, Ninj1, Glud1, Acadm, Ephx2,
Msrb1, Dhrs4, Gm7536, Ebp, Oplah, Pgrmc1, Rida, Serping1, Hmgcs2, Pmpcb, Ctsz, Slc25a39, Lypla1, Akap1, Rack1, Aldh1l1, Etfa, Sod1, Cideb, Aldh7a1, Hdlbp, Uqcrq, Tfr2, Lamp1, Cyb5a,
Adhfe1, F11r, Masp2, Mttp, Cers2, Elovl2, Fn1, Coasy, Agmat, H2-T22, Vkorc1, Trf, Tmbim6, F12, C1s1, Atox1, Bkgd, Rxra, Vamp8, Mgst1, Serpinc1, B2m, Hsd17b4, Pcbd1, Tpt1

Down-regulated or lower (250):
Aak1, Aatk, Abcc5, Abr, AC164883.2, Adam15, Adam22, Adgrl1, Agtpbp1, Aktip, Aldoa, Aldoc, Amer3, Ank2, Ap3m2, Apbb1, Aplp1, App, Arhgap44, Arhgdig, Arrb1, Asic2, Atp1a2, Atp1a3, Atp6v0a1,
Atp6v1a, Atp6v1b2, Atp6v1g2, Atp8b2, Baalc, BC030500, Begain, Bex3, Bin1, Cacnb4, Calm1, Calm2, Calm3, Camk2g, Camta1, Cbarp, Cbx6, Ccdc184, Cdc42bpa, Celf4, Chpf, Ckap5, Ckb, Clasp2, Clip3,
Clstn1, Cntn1, Cpe, Cstf2, Cthrc1, Cyfip2, Dctn1, Dennd5a, Diras1, Disp2, Disp3, Dlg4, Dnm1, Dnm3, Dpp6, Drosha, Dtx3, Dusp15, Dync1li2, Eef1a2, Elmo2, Eno2, Enpp5, Epb41l1, Epb41l3,
Fam131b, Fam168a, Fam219a, Fbll1, Fbxo41, Frmpd4, Fry, Gabbr1, Gabrg2, Gdap1l1, Gdi1, Git1, Glrb, Gls, Gnai1, Gnao1, Gnb1, Gnl3l, Gpc5, Gpm6b, Gprasp1, Gprin1, Gramd1a, Grm7, Hk1,
Ids, Ints6l, Itm2c, Kcna2, Kcnk9, Kif3c, Kif5a, Kifap3, Kifbp, Kifc2, Klc1, Klc2, Ldhb, Limch1, Lrrc3b, Luzp2, Lynx1, Fez1, Magee1, Map1a, Map1b, Map2, Map4, Map7d2, Mapk8ip1,
Mapk8ip2, Mapk8ip3, Mapre2, Mapt, Mff, Micu3, Mlc1, Pfn2, Mtcl3, Myh10, Myo5a, Nap1l2, Ncdn, Ndrg3, Ndrg4, Nebl, Nell1, Nlgn2, Npdc1, Nptn, Npy5r, Nrxn3, Nsf, Nt5c1a, Ntrk2,
Oxct1, Pafah1b1, Pafah1b2, Pcdha2, Pcdha7, Pcsk1n, Pea15a, Peg3, Pfkm, Pfkp, Pip5k1c, Pitpna, Pja2, Pkm, Pak1, Plaat1, Plekhb2, Ppp1r9b, Ppp2r1a, Ppp2r5b, Prepl, Prkar1b, Prrc2b, Psip1, Ptprs,
Purb, Pygb, Rab3a, Ralyl, Reep5, Rnf41, Rtn1, Rtn3, Rundc3a, Rusc1, Scd2, Scg3, Scoc, Scrt1, Septin8, Sez6l, Sez6l2, Sgcb, Sh3glb2, Slc12a5, Slc22a17, Slc25a36, Slc25a4, Slc2a3, Slc32a1,
Slc38a1, Slitrk5, Smim45, Sms, Snap25, Snhg11, Snrpn, Spag9, Sparcl1, Spock2, Sptan1, Sptbn1, Stk39, Stmn1, Stmn3, Stx1b, Stxbp1, Synj1, Syp, Syt11, Syt7, Tcaf1, Tceal3, Tceal6, Thy1,
Tia1, Tmem151a, Tmem47, Tmem59l, Trim32, Trim35, Trim37, Tspan3, Tspan7, Tspyl4, Ttc14, Ttc3, Ttll7, Ttyh1, Ttyh3, Tuba1a, Ube2o, Ubqln2, Unc80, Vamp2, Wasf3, Ywhah, Zer1, Zfp711, Zwint

Study: GSE129138
